Organism: Homo sapiens
Source: Enrichr library LINCS L1000 Chem Pert
Set type: genes differentially expressed after treatment with a drug or compound
Resource: https://clue.io/

Up-regulated or higher (79):
- IGF1R (insulin like growth factor 1 receptor)
- BEX1 (brain expressed X-linked 1)
- FOXO3 (forkhead box O3)
- GSTM3 (glutathione S-transferase mu 3)
- PERP (p53 apoptosis effector related to PMP22)
- RTN1 (reticulon 1)
- N4BP2L1 (NEDD4 binding protein 2 like 1)
- PIH1D1 (PIH1 domain containing 1)
- RAB11FIP2 (RAB11 family interacting protein 2)
- BLNK (B cell linker)
- BTG2 (BTG anti-proliferation factor 2)
- PBX1 (PBX homeobox 1)
- DCLK1 (doublecortin like kinase 1)
- IL1R1 (interleukin 1 receptor type 1)
- PRKAR2B (protein kinase cAMP-dependent type II regulatory subunit beta)
- RBM47 (RNA binding motif protein 47)
- GREM1 (gremlin 1, DAN family BMP antagonist)
- MAN1A1 (mannosidase alpha class 1A member 1)
- RARRES1 (retinoic acid receptor responder 1)
- PDCD4 (programmed cell death 4)
- AMIGO2 (adhesion molecule with Ig like domain 2)
- CD200 (CD200 molecule)
- TBC1D9 (TBC1 domain family member 9)
- CRISP3 (cysteine rich secretory protein 3)
- GLUL (glutamate-ammonia ligase)
- EPS8 (EGFR pathway substrate 8, signaling adaptor)
- CYFIP2 (cytoplasmic FMR1 interacting protein 2)
- NRIP1 (nuclear receptor interacting protein 1)
- DUSP5 (dual specificity phosphatase 5)
- UGCG (UDP-glucose ceramide glucosyltransferase)
- ATP2A3 (ATPase sarcoplasmic/endoplasmic reticulum Ca2+ transporting 3)
- CA2 (carbonic anhydrase 2)
- MXI1 (MAX interactor 1, dimerization protein)
- CCDC28A (coiled-coil domain containing 28A)
- GATM (glycine amidinotransferase)
- GPR137B (G protein-coupled receptor 137B)
- YPEL5 (yippee like 5)
- LXN (latexin)
- RAB4A (RAB4A, member RAS oncogene family)
- ETV1 (ETS variant transcription factor 1)
- NR4A2 (nuclear receptor subfamily 4 group A member 2)
- TBC1D8 (TBC1 domain family member 8)
- SGK1 (serum/glucocorticoid regulated kinase 1)
- H3-3B (H3.3 histone B)
- HLA-DQA1 (major histocompatibility complex, class II, DQ alpha 1)
- TMT1A (thiol methyltransferase 1A)
- ERBB3 (erb-b2 receptor tyrosine kinase 3)
- FHL2 (four and a half LIM domains 2)
- CITED2 (Cbp/p300 interacting transactivator with ED-rich tail 2)
- ADCY1 (adenylate cyclase 1)
- BNIP3L (BCL2 interacting protein 3 like)
- FXYD2 (FXYD domain containing ion transport regulator 2)
- CCNG1 (cyclin G1)
- EMX2 (empty spiracles homeobox 2)
- TFPI2 (tissue factor pathway inhibitor 2)
- ANXA3 (annexin A3)
- SELENOP (selenoprotein P)
- NAV2 (neuron navigator 2)
- CCNG2 (cyclin G2)
- SCUBE2 (signal peptide, CUB domain and EGF like domain containing 2)
- ARMCX1 (armadillo repeat containing X-linked 1)
- GDF15 (growth differentiation factor 15)
- BTG1 (BTG anti-proliferation factor 1)
- FOXO4 (forkhead box O4)
- NEDD4L (NEDD4 like E3 ubiquitin protein ligase)
- MYC (MYC proto-oncogene, bHLH transcription factor)
- ABCC4 (ATP binding cassette subfamily C member 4 (PEL blood group))
- SPOCK1 (SPARC (osteonectin), cwcv and kazal like domains proteoglycan 1)
- HECA (HECA ribonucleoprotein granule regulator)
- IRS1 (insulin receptor substrate 1)
- TRAPPC6A (trafficking protein particle complex subunit 6A)
- SMPDL3A (sphingomyelin phosphodiesterase acid like 3A)
- HNMT (histamine N-methyltransferase)
- DEPP1 (DEPP autophagy regulator 1)
- QPCT (glutaminyl-peptide cyclotransferase)
- MAFF (MAF bZIP transcription factor F)
- GREB1 (growth regulating estrogen receptor binding 1)
- GPNMB (glycoprotein nmb)
- TFF1 (trefoil factor 1)

Down-regulated or lower (38):
KRT6A DPH2 LMO4 LAPTM4B TAGLN2 COL5A1 GPX3 KLK6 PFN2 ELAVL1 SERPINA1 S100A2 S100A9 GSTP1 SLPI SHC1 KRT17 TUBA4A MAGEA6 HOXC10 KRT16 MARCO CLIC5 FABP5 MAGEA3
IFI30 ME1 PDGFRA SPRR1B FABP7 ACSL1 PODXL LRRN3 GRIA2 NUDCD3 FXYD5 PLK1 MAGEA12

Set: LJP007 MCF7 24H-A66-10
